Gene list: CRCGN015_HEPG2_48H:M08
Species: Homo sapiens
Database: Harmonizome dataset Carcinogenome Chemical Perturbation Carcinogenicity Signatures
Description: norethynodrel 33.43 um perturbation at 48 h in HEPG2 (Carcinogenome)
Set type: small molecule perturbation
Association: gene-small molecule perturbation associations by differential expression of gene following small molecule perturbation
Measurement: gene expression by L1000 assay

Increased expression (997):
CTSL, TRIB3, FHL2, WDR7, EGR1, IL4R, ARHGEF2, TRIB1, GARS1, SARS1, SQSTM1, GRB10, SERPINE1, TXNRD1, INPP1, IER3, CD8A, AARS1, CDPF1, NARS1, TOMM34, GTPBP2, FOSL1, MAPK13, SYNGAP1,
EPHB2, TOLLIP, PDGFRB, CLEC5A, UPP1, ZFP36, LRP10, PPP1R13B, LOC128125814, NCF2, EHF, ARHGAP22, SPSB1, KLK5, CHIC2, DUSP5, EXOC1, C2CD2, LHFPL2, PSMD2, THBD, ASNS, MEAK7, REXO2, LIF,
S100A6, RTCA, EGF, TM6SF1, PRSS16, CLPX, DDX10, PRSS3, ABHD4, ANKRD6, ELAVL4, G0S2, GBA1, ITGA5, MAFG, YARS1, MTHFD2, RGS4, TIMP2, SCGB1D2, KCNC4, NAMPT, CLDN8, PFKM, SNAI2,
ADGRL4, UCHL1, JUN, VPS37C, S100A14, UBQLN2, SLC3A2, ANGPTL2, ARHGAP25, DLGAP3, PIK3CA, UBE2L6, TRIP4, ZFYVE26, TMEM140, S100A11, PLAU, AIRIM, RALA, NDUFS2, TIMM22, LARP6, PDGFD, RHBDF1, RND3,
ATP6V1C1, SCG5, INHBA, SLC15A3, PSORS1C1, ARC, FFAR3, SMURF1, ARMCX5-GPRASP2, EGFR, WARS1, TIMP1, B4GALT5, SLC49A3, ICAM5, ZNF804A, EPHA2, APOBR, ATP6V1H, LAMB3, IGFBP3, CCRL2, IFIT3, LPXN, CAMTA2,
BCL10, CRISP2, IL37, SCGB2A2, IFI27, CDCP1, VEGFC, RHOC, COL6A3, CAPN11, EGR4, MSRA, TUBA4A, EGR3, JCHAIN, VPS16, AK5, PTPRN, RIN2, RPS6KA2, DDIT4, THBS3, SERPINB2, CD9, RAMP2,
SPINT1, WDR13, GATA6, CD86, TES, GABRG2, NPDC1, CARS1, ATOSB, NCKAP1, VPS37B, CLDN7, LIN37, VTCN1, LDHB, MTX2, DUSP11, ADAP2, GMPR, NPC1, PHF24, DIPK1A, SOCS2, PTK6, PDGFA,
BTG1, ATP6V1F, CAPRIN2, KRT5, CTSD, IER2, ATP7A, TREM2, GAREM1, HEBP1, HBEGF, GNA15, ARL15, NR4A1, KLK6, NOL3, EPAS1, COG5, SLC35F2, MLLT11, CNIH3, LY96, SPINT2, HTATIP2, NOTCH1,
GPC1, BCAR3, IRF6, SIGLEC1, CSRNP2, SEC61G, SCN3A, TMEM40, ATF3, PTPRT, B3GNT3, UGT1A8, EMP1, VPS41, ARPIN-AP3S2, PLAUR, RAI14, ZNF415, SLC18A2, ABLIM3, ATG2B, BLVRB, SLC35C1, MYH9, HSD17B14,
H2BC21, LRRK1, MMRN2, GPR15, POLD4, GATA1, NOP10, ZSCAN9, AMIGO2, PRSS8, TNFRSF12A, MUC2, TESK1, TNFRSF11A, STOML1, OSBPL1A, SPATA17, AQP3, DGKB, TUBB6, SLC7A4, ARHGAP8, PI4K2A, TAOK3, PDE6B,
DAGLA, SLC30A4, PYGB, GHITM, TMSB4X, CYP17A1, SCPEP1, PIGR, RUSC2, SYBU, JCAD, DIRAS2, CNTNAP3B, DSE, ELMO3, CAMSAP2, MMP23B, CLPS, LRRN3, OPTN, TAGLN3, PAOX, BPGM, MFSD6, IL15RA,
IFRD1, CHI3L1, FEZF2, INSRR, BACH2, DTX3, KIFAP3, NAGK, IL36R, FPR3, GJA9, CHAC1, CLEC2D, H2AC6, DENND4A, CACNA1C, CLIP4, DSG2, LRRN2, SARM1, SH3BGRL3, ZNF354A, PDYN, ASXL3, VWF,
APOL5, MUC1, PLEK2, PMAIP1, WIPI1, PADI4, GFPT2, CAB39L, ATOH1, HTR2A, PAFAH2, ATF4, QSOX1, CSRNP3, MYH4, MAP7D1, TSC22D1, PPARD, TRPA1, TIE1, TERF2IP, RGS16, TUT7, LAD1, TBC1D2,
PLA2G2F, DNAJB2, WNT5B, TSPO, TMPRSS2, RAB27B, PNMA8A, FOXG1, MFSD1, IRGQ, FRY, TFPI2, BET1L, RASAL1, JOSD1, COL4A2, VEGFA, PLA2G1B, PLVAP, NACAD, CD55, PUM3, ITPKC, MT1G, ANGPT2,
LRRC32, GLRX, ERCC1, MLPH, IL1B, ACAP2, CCL4, SQOR, PPBP, TMEM41B, TCP11, QTMAN, CDC16, S1PR1, MBOAT2, EHD2, UCHL3, KLHL12, ZNF250, PRSS50, IL11, RLN2, IAPP, PLA2G7, HSD17B3,
RAB6B, NT5E, KIF26B, CDK17, IGFBP5, DNAJC28, RAB11FIP5, DCX, STYK1, SLCO2A1, PPEF1, AIPL1, TP53I3, LRRC8B, MMP2, TMEM184B, FGF22, A4GNT, ATXN3, CCPG1, HABP4, SLC12A2, GCG, BTG2, NR1H2,
REG1B, IGSF6, PARP6, KCNE1, RRAGC, SLC35G2, ZFAND5, MED9, ADAM2, TSHZ2, CORO2B, DENND2D, ADCYAP1, PITPNM3, RPL39L, EMCN, FUT1, BUD31, C5AR1, RNF24, ACOT13, ZNF165, HSPBAP1, DOC2A, PINK1,
ATP6V1E1, ACTR10, INHBB, PAPSS2, IL5, PLCH2, SYT13, TRIM68, GMFG, GRAMD1C, CRABP2, H3-4, GSTT2B, HAS2, FLNC, PLA2G4A, TNFRSF6B, EDN1, CYP4F3, LY6G6C, EPB41L1, GP9, MTRF1, FJX1, ANXA1,
SH3GLB1, SHC2, SMURF2, CAPN9, CLDN4, BACE2, FABP3, IER5, GLRX2, FGF5, CDH5, MYO1D, HS3ST2, PDLIM4, TUFT1, CMKLR2, HAX1, MINDY3, VAC14, TALDO1, ACE, MYOF, RAB33A, CCL2, MACO1,
MSN, UEVLD, PDCD1LG2, EPS8L1, ADGRB3, ITGBL1, FPR1, STYXL1, SP100, RTN4, CCR9, PEA15, ZBTB7C, HPSE, TLR1, CCR3, INS, TSC22D3, NANOS3, NOX4, NPFFR1, TXNL1, ADM2, RPS6KA6, ZFAND1,
TRIM13, TMEM35B, SUCO, NACA2, RASAL2, YIPF4, ZFP2, ADAMTS5, ENPEP, BEAN1, PSMA5, KLF6, ARHGEF7, MROH7, MX1, PTGS1, SEC14L1, AOC1, CAMK1D, EPHA3, HOOK3, CRHBP, NSFL1C, ALAS1, CRYBA2,
RTL8A, TRIM21, CAVIN1, STAC, SLC13A1, HIF1A, BLVRA, TNFSF15, SLC12A8, GPR137B, CD63, ARHGEF28, RFTN1, MTERF4, ARL4C, ELF3, XPNPEP1, KLK8, LIMK1, HBP1, PF4, KRT15, WBP1L, NABP1, SLC36A1,
FXYD5, IFNW1, PCDHGA5, ITGAV, SOWAHC, CACNG3, KLRC4, SPRY4, TMEM127, SLC27A3, CEMIP, ARAP3, NUP58, FBXL7, NELFE, GPKOW, ADAM9, KDM6B, UGT1A10, SIGLEC15, PRSS22, KDR, HHIPL2, ISG20, DNAJC17,
TMEM74B, PARP8, DDX27, FGF9, RHCE, ATP6V0A1, KRT14, EIF3H, CHST15, IL10, POU6F2, CMAS, ZCWPW1, CSRP1, OTUB2, PPP2R5C, LGALS13, ASB1, TIGD6, GNRH1, PLAAT2, FUT2, EIF3D, ADH7, KCNJ6,
AAGAB, TMEM204, DAB2, PTPN14, COL5A2, LINC02762, PFDN2, ARMCX2, E2F2, EMX1, MARCHF1, UNC5B, HDHD5, BTG3, ACTL7A, SYT1, ARSF, PLA2R1, DOP1B, IDH3B, AQP1, CRYBG2, PCDHGA9, CCDC91, SSTR4,
SCN3B, TECPR2, ADAP1, PSMB9, LILRB2, ALDOB, DPEP1, SAYSD1, TNFRSF17, STAP1, ELL, PTN, ROBO4, EFL1, MAP1B, CCNP, ATP9A, OXTR, CABYR, MICAL2, HDGFL3, HCN4, RHD, ZNF34, ALOX5AP,
ADAM8, ZNF623, DDX43, CPA1, PROP1, NPVF, SMAGP, NDRG4, RAPGEF4, CAPN5, PRKAG2, ZNF750, TREH, ZNF674, SLCO3A1, NALF1, TANC2, PANK2, NTRK1, SCGB2A1, NPHP1, ZNF682, TLN2, ARHGAP9, CDKN1C,
ZNF701, TTC22, BCL2L13, ESM1, PKP3, MAP2K1, CLIC2, MMP9, ADGRF5, SLC17A5, EIF5A2, ZNF254, GPRC5D, PHF14, LOC100652777, SLC7A7, ASCL2, CRABP1, CBX7, INAVA, RGCC, UROD, CCR1, LIMA1, RBCK1,
CEACAM6, OSTM1, FUT3, KRT86, RABAC1, PCDH17, TGFB1I1, KERA, STN1, CUZD1, H2BC12, KIAA0408, PRDM9, PAQR5, ZPBP, POU2F3, CYB5R1, MBD1, COL4A1, ANKS1B, TEX12, VDR, C1QB, MOSPD1, GREM1,
MYCT1, SLC6A9, SLC5A1, KDM5C, ENTPD1, MISP, CDC42EP1, GHR, IL24, VGLL4, DENND2A, AGTR2, PPP1R15A, CREM, PATJ, PTX3, DEPP1, GCM2, MORC1, TMX2, CCL8, THSD4, PAX1, MMRN1, PF4V1,
CCDC102B, BTG4, MEIS2, KIAA0513, PLXDC1, LAMC2, MBTD1, TMEM156, CDC42BPB, KIF1A, VASH1, VIM, MUC4, MT1M, ARFGEF1, SERPING1, MAFK, CHODL, CCDC121, COL3A1, DSTN, CYSLTR1, ORMDL2, NR5A1, ITGA2,
TRIM36, FKBP15, KISS1, GNAT2, UBQLN3, ZNF80, BLNK, MMP27, TRIB2, ZNF532, IFNA1, PHLDA2, C1QA, ARAP2, CDC50B, PRKCG, NRDE2, GNG12, AICDA, CTNS, RECK, PELI1, NR3C2, RNF19B, SUPV3L1,
DEFA5, ATG7, TNFSF12, GBP1, OPRK1, CTSK, PRND, PJA1, RNF186, LOC124900275, OXT, RBP1, LAMC3, BDKRB1, CALHM2, PTGIR, VPS8, GABRP, MT1E, SIPA1L3, GYPE, INSM1, IL2RA, CDKL1, DEFA6,
KRT32, IFT54, DCLK1, RTN2, GABARAPL1, ADGRG1, STEEP1, UTP25, SST, TSKS, CRYBA4, XPNPEP2, OAS2, S1PR5, JUP, RAD21L1, CCDC25, NDEL1, B3GALT5, RBPJ, TSG101, PALM2AKAP2, KCNK13, SLC7A11, KIF16B,
GJB3, RRAGD, CYP11B1, GHRH, ZNF239, WBP4, PRSS2, GSG1, PLD3, CDH12, DRAP1, KCNIP1, H1-2, CLDN10, CDKN2A, AGPAT4, RIGI, KLK1, CNKSR2, PLPP2, TM4SF1, CELA2A, DSG3, STMN2, CHD6,
AKIP1, STX4, TM2D1, EHD4, STK38, AP3B2, MRLN, SLC17A6, ANXA8L1, KLHL4, FPR2, DCN, BTBD8, SIRPA, TH, OPRD1, BDKRB2, BMP2K, PHF1, DOT1L, ROBO3, B3GALT4, CPB1, SPRYD7, IVNS1ABP,
ST8SIA3, IFIT2, NRP1, DNAAF8, STX8, PPOX, HTRA2, TNFAIP1, KIF24, JAG1, VPS28, KIAA0319L, IMPG1, ZNF506, LYPD3, TCN2, OR1E1, PDE12, CTRB2, SIRT3, CDH4, CLUL1, ZNF440, SGMS1, MSR1,
SOX18, WDR44, BCL2L2, LRRC49, PHC2, MAPRE3, TAS2R3, MCTP1, SCARF1, SLC67A1, EXOC6B, CALCOCO1, DYNC1I2, GNAT3, CLEC7A, PTPRE, MVP, ADGB, PCLO, CBR1, TMEM176A, KRT6A, DUSP4, PLAT, SLC1A4,
CYBB, KRT6B, RUNDC3A, ANKRD7, DCSTAMP, CLCN3, MMP14, CASP5, MAP1LC3B, FMO3, MPPED1, LXN, SPINK4, CYBRD1, NEBL, ELAPOR1, OR12D3, SGK1, EPB41L4A, EXT1, BTN1A1, GLRA3, TCF20, RGS5, BAALC,
FCGR2B, OR3A1, FMOD, GADD45A, PLGRKT, DOCK9, RMC1, FMNL3, GUCY2D, SRPX, PTPRC, SLC7A8, TAPT1, MEF2B, TAS2R7, GPR68, VNN1, ANKRD12, NXPH4, EDNRB, DUSP7, ZNF257

Decreased expression (781):
RPS4Y1, MCM3, APOH, APOA2, THAP11, PLK1, BIRC5, CCNA2, MCM10, TOP2A, KIF20A, MCM5, GINS2, CDC45, B4GAT1, ASF1B, LBR, ADI1, FEN1, MAD2L1, C5, OIP5, PROM1, CDCA3, DHFR,
CDC6, CDC20, CHAF1B, PYGL, MYBL2, TPX2, POLA1, HMMR, EZH2, DONSON, STMN1, TF, ETFB, CD320, POLE, CCNB2, MCM7, EXO1, RFC2, HJURP, ALDH1A1, ASCC3, SPC25, ZWINT, SNRPA,
SERPIND1, RHOB, NME4, NUP210, TK1, NFKBIA, EPB41L2, ASGR2, FBF1, PROS1, CENPA, RAB4A, PAXIP1, KIF4A, DLGAP5, REV3L, CETN2, CHAF1A, ATP6V0E2, CDK1, UBP1, CNNM3, PSME1, H2AX, ORC6,
ASGR1, DTL, HADH, CRLF1, ITIH2, AHSG, NCAPD3, CPB2, CENPU, UNG, KIF18B, PCBD1, POLA2, SERPINA7, SPAG5, AURKA, MAGED1, PRC1, CDT1, SLC17A9, CKAP2, SLC5A6, HMGA2, CENPN, RFC3,
LCAT, SPDL1, KIF11, AAAS, DUT, USP1, NASP, LMNB1, NCAPG2, ZWILCH, TLE1, SRSF3, TACC3, DCK, PALB2, SNRNP25, HMGB2, GAMT, PCLAF, BANF1, ASB9, FKBP3, HACD2, TRIP13, LOC112694756,
FANCI, AKT1, PDSS1, CENPM, ENOPH1, GINS1, SEC13, POLD1, HHEX, SHCBP1, GPS1, ATAD2, PPM1D, CPVL, DUSP9, GPC3, POGLUT2, ERCC6L, S100B, AHCY, GTSE1, POLE3, DBF4, DNAJC9, FBXO5,
NUP133, DDX3Y, CFAP20, NPR2, SLC25A10, ISOC2, CRTAP, FOXM1, SRSF2, TRMT5, IPO4, FRS2, RMI1, MCM4, TFDP1, SLC25A1, MZT2B, PLK4, VRK1, RRM2, GINS3, FANCG, CDKN3, PDF, CD99,
SH3D19, SLC2A4RG, MBNL3, CEP43, ODAM, RPS6KB1, CCNB1, DCTN5, AMBP, CHEK1, TTK, CSK, ADH5, MIS18A, AUNIP, RBBP7, CCDC86, EIF1AY, PHF10, TMEM97, RNASE4, HSPA14, BCLAF1, FANCC, GLDC,
CNOT9, TSEN34, ASB7, DCXR, SIAH2, PEAK1, GYG2, PISD, ATP5PF, CHCHD7, SOAT2, ZNF384, NCAPH, PPP6C, H2AZ2, NUSAP1, RBM14-RBM4, PLAC8, TMX1, MZT2A, EMC8, SETMAR, SRSF7, ABHD14A, ERBB3,
ALDH18A1, PIPOX, NHERF1, FN3KRP, ECD, NUP85, PRPF39, RPA3, ISOC1, COQ2, POLR1A, KIF23, ZNF443, UXT, P4HA1, PSMG1, ELOVL2, LIME1, MYCBP, ARL6IP1, CCNG1, ANAPC15, ANKRD10, DHX29, TFAM,
ORM2, SYNCRIP, CA5A, TCP1, PPP1CA, HMGN3, KDM5D, SEPHS1, MCMBP, ACIN1, PDHB, SAC3D1, MCM6, S100A1, KIFC1, FLT3, CYB5A, EMC9, UBFD1, CDC25C, NUDT1, PPP1R8, DTYMK, PCYT2, CAPN7,
TM7SF2, PARPBP, SHQ1, SEC23A, ABCG5, CASP3, PPP2R5D, UQCRC2, POLE2, KIF22, WDR82, AGPAT5, NNT, AKR1D1, ZMYND11, MKI67, ANAPC1, SUV39H1, KANSL1, DCTPP1, SCML1, POLK, NCOA4, CDH2, RPS6KA3,
ASPSCR1, LSM6, COL9A3, ARL5A, BRCA1, PGRMC1, TARBP2, PTCD3, BORA, SS18L2, RBP4, RBMX, CHRNA5, PRPSAP1, CDK2AP2, NSMCE4A, UBE2G2, NEIL3, COMMD3-BMI1, CASZ1, CPNE2, PPIH, DEPDC1, TUBA1B, CEBPA,
TM4SF5, SERPINF1, ERI2, CEP131, HSPE1, APOB, SUMO4, LSM3, APEH, KAT8, PTTG1, SLC27A5, CCL16, CHKA, GTPBP6, THOP1, DDR1, LRRC61, HIRIP3, LRP5, YTHDC1, GATA4, HMGN2, GOLPH3, UQCR10,
ZNF587B, ARGLU1, HACD1, PHOSPHO2-KLHL23, MED23, SRP9, NUP43, TOMM70, TIA1, SRSF1, GCSH, CARHSP1, P3H1, MRPL23, MPC1, F7, SLC30A10, STAT3, APOA1, TCOF1, PRCP, TRIM26, PEBP1, IPO5, HDAC1,
PDZK1, PDLIM1, NXT2, SLC22A5, TEDC2, LSM5, CABIN1, MAT1A, ASPM, GDPD5, DNMT3B, CDCA4, FANCA, IGSF1, SLC7A6, MAZ, AGBL5, TROAP, ALG6, SERPINF2, PDIA4, MRPS2, ATP5F1D, PECR, SULT1A2,
ALDH4A1, RFXAP, PGC, HACD3, TOPBP1, GALK1, PLEKHB1, NUP160, ORM1, STIL, RPS15A, DSN1, AGMAT, LMAN2L, ELAVL1, ZBED1, RACGAP1, WRAP53, POLR2D, SERPINC1, IARS2, CALR, PLOD1, ICAM3, KIF15,
RBBP4, RIOK2, GLRX5, ADGRA3, PHB1, PRMT1, PDIA5, ATF7IP2, PBK, NINJ1, MCRS1, GLT8D1, SHMT1, MTHFD1, CHPT1, MRPL30, HNRNPDL, F5, PGM3, FABP1, PFAS, PSMC3IP, CDO1, HAUS7, METTL9,
MRPL12, HMGCR, REEP4, TRA2B, RPIA, MCM9, MPHOSPH9, B4GALT6, SPTAN1, FIRRM, GRSF1, PDIA6, ITIH3, HNRNPA2B1, CERS2, IMPA2, MAP4K1, BLM, TRIM28, RAD51AP1, PRKCB, TOE1, ZNF512B, NCAPD2, MRS2,
PPM1G, MRPS27, MGST2, HEATR3, FAM169A, APOC3, RFX7, NDUFC1, GSTT1, UCKL1, GLUL, SNX5, MCCC2, COASY, KANK2, CAND1, PRPF4, WASF1, SPPL2A, PGM1, SCAF8, ID2, TMEM135, LYZ, PATZ1,
SCML2, DUS1L, NEK2, TRIAP1, BARD1, SAFB2, SNX7, PCTP, IQGAP2, PNN, RHBG, APOM, TPGS1, SERPINA10, ENDOG, RBM4B, TAF9B, PAQR4, SREK1, HSPB2, ZNF134, DCAF16, NUP54, DIXDC1, KLHDC2,
HNMT, CFI, DPAGT1, C3, TWF2, ALDH9A1, DHRS2, TMT1A, ASDURF, CDK2AP1, NSMAF, LANCL1, OSBPL11, BLMH, ANP32A, MOGAT2, THUMPD1, NDUFB11, NAGPA, BAHCC1, ANKRD17, TBC1D10C, SPOP, ZNF556, GMDS,
HNRNPA3, MDC1, TUBA1C, PRDX4, PPP2R3B, HPD, REPIN1, SRMS, TFB1M, TBC1D10B, METTL8, ANG, CD7, SERPINA4, SDC2, MYO5C, PNPLA3, CEP76, CS, SNRPF, EHHADH, MTA2, IDI1, ATP5ME, DCPH1,
MAP4K4, C4BPB, PDE3B, STARD7, ACTG2, HAT1, HELLS, LIN7A, RFWD3, ERAL1, ELP5, MFF, CCNC, GGH, CYBA, GSTM2, SLC38A3, SLC19A2, TMA7, USP39, CLASRP, DENND1C, DBI, GTF3C4, COCH,
TOR1AIP1, PON2, VCP, METRN, LMF2, NR0B2, SAA4, SLC2A8, FAM20B, URB2, ARMC6, ANKRD49, DAG1, NLGN4Y, MNS1, GGA2, ECHDC1, ELOVL6, FAM120C, ARL17B, E2F1, RAB33B, AXIN1, ANP32E, COBL,
ALDH7A1, CENPS-CORT, UGGT1, SUPT16H, FGA, TMEM50B, PIMREG, SMPD4, HMGN1, TSPYL4, ABCE1, GFI1, CCNF, PAGR1, TUBD1, FASTKD3, ERLIN1, FGL1, DAZAP1, SYNGR2, PHYH, RPL39, NUBP2, NKRF, CALCA,
GNPAT, MPHOSPH10, RWDD1, CCDC88C, TMEM123, RABL6, HMG20A, MEN1, VKORC1, RAD51C, VANGL1, POLR2B, CLSTN3, CSE1L, PRPS2, TOB2, AOC3, SDF2L1, EDC4, DES, TMED10, CENPE, MIS12, RPAIN, SEMA4G,
LRRC59, U2SURP, CDK7, ABCD3, ANXA6, POMK, ZNF672, GTF2H5, CPED1, HSPD1, GPATCH8, TIPIN, PRRC2A, HSDL2, OGFOD3, NOL11, NDUFS3, UIMC1, PTGES3, PAAF1, PXMP2, PCIF1, SMARCA1, CAPNS1, CCL20,
BCL7B, RHOH, PAICS, SLC41A3, LRIG1, NUTF2, TIMELESS, ANKRD28, MSL1, ZXDC, MS4A6A, GGCX, PSME2, MBL2, XRCC5, PHB2, PCCB, PRDX5, TKFC, CASQ2, COPS4, IRX5, ANGPTL8, DEK, RBM39,
COQ8A, HOXC8, CAMKMT, ZC3H7A, ZNF280A, TUFM, ING3, DECR2, HNRNPM, CYP4F12, ECT2, TTC38, SUMO2, UBE2NL, ALG12, SAE1, MMP15, IFNA13, CDK6, TIMM13, ACY1, ZNRF2, IFT52, TOP2B, PSIP1,
KPTN, MTTP, MRPS7, TMEM243, RNF144A, FGF17, SIVA1, GTF3C1, SRSF6, COQ3, GMPR2, RNASE7, PLCB3, CALCOCO2, SRRT, MTREX, PMPCA, CASP8AP2, SPOUT1, MAGED4B, ACOX2, CACYBP, MSH2, PLP1, MELK,
ZNF574, NUS1, DECR1, PMF1-BGLAP, RECQL4, NTHL1
